CRCGN017_MCF10A.TP53.M_24H:N18
Homo sapiens, Harmonizome dataset Carcinogenome Chemical Perturbation Carcinogenicity Signatures

mitomycin c 10.96 um perturbation at 24 h in MCF10A.TP53.M (Carcinogenome)

Set type: small molecule perturbation
Association: gene-small molecule perturbation associations by differential expression of gene following small molecule perturbation
Measurement: gene expression by L1000 assay

Increased expression (104):
- PTGS2 (prostaglandin-endoperoxide synthase 2)
- TICAM1 (TIR domain containing adaptor molecule 1)
- MYL9 (myosin light chain 9)
- TCEA2 (transcription elongation factor A2)
- MINDY1 (MINDY lysine 48 deubiquitinase 1)
- CDC45 (cell division cycle 45)
- CASP2 (caspase 2)
- CHAF1A (chromatin assembly factor 1 subunit A)
- ST6GALNAC2 (ST6 N-acetylgalactosaminide alpha-2,6-sialyltransferase 2)
- CCND3 (cyclin D3)
- CCNE2 (cyclin E2)
- BRCA1 (BRCA1 DNA repair associated)
- DTL (denticleless E3 ubiquitin protein ligase adapter)
- PACSIN3 (protein kinase C and casein kinase substrate in neurons 3)
- CAPN1 (calpain 1)
- TRIM45 (tripartite motif containing 45)
- TUBB6 (tubulin beta 6 class V)
- MYBL2 (MYB proto-oncogene like 2)
- DSCC1 (DNA replication and sister chromatid cohesion 1)
- MCM5 (minichromosome maintenance complex component 5)
- ACAA1 (acetyl-CoA acyltransferase 1)
- SLC2A6 (solute carrier family 2 member 6)
- VAV3 (vav guanine nucleotide exchange factor 3)
- MX1 (MX dynamin like GTPase 1)
- STAP2 (signal transducing adaptor family member 2)
- SYNE2 (spectrin repeat containing nuclear envelope protein 2)
- EPS8L2 (EPS8 signaling adaptor L2)
- MFAP5 (microfibril associated protein 5)
- TP53I3 (tumor protein p53 inducible protein 3)
- FANCG (FA complementation group G)
- MFAP2 (microfibril associated protein 2)
- E2F1 (E2F transcription factor 1)
- APOL2 (apolipoprotein L2)
- TRIM21 (tripartite motif containing 21)
- CEMIP2 (cell migration inducing hyaluronidase 2)
- MUC1 (mucin 1, cell surface associated)
- SAMD9 (sterile alpha motif domain containing 9)
- POLE (DNA polymerase epsilon, catalytic subunit)
- UBE2L6 (ubiquitin conjugating enzyme E2 L6)
- TCN2 (transcobalamin 2)
- LSR (lipolysis stimulated lipoprotein receptor)
- PSMC3IP (PSMC3 interacting protein)
- HERC6 (HECT and RLD domain containing E3 ubiquitin protein ligase family member 6)
- CASP7 (caspase 7)
- RIGI (RNA sensor RIG-I)
- ISG15 (ISG15 ubiquitin like modifier)
- ICAM3 (intercellular adhesion molecule 3)
- ASPN (asporin)
- KNTC1 (kinetochore associated 1)
- IFIT3 (interferon induced protein with tetratricopeptide repeats 3)
- TUFT1 (tuftelin 1)
- IL1B (interleukin 1 beta)
- THBS2 (thrombospondin 2)
- SMPD4 (sphingomyelin phosphodiesterase 4)
- LGALS9C (galectin 9C)
- APH1A (aph-1A gamma-secretase subunit)
- HLA-B (major histocompatibility complex, class I, B)
- CYB5R1 (cytochrome b5 reductase 1)
- MCUR1 (mitochondrial calcium uniporter regulator 1)
- PTPN1 (protein tyrosine phosphatase non-receptor type 1)
- LMF2 (lipase maturation factor 2)
- PMP22 (peripheral myelin protein 22)
- ILKAP (ILK associated serine/threonine phosphatase)
- CLTB (clathrin light chain B)
- OSTF1 (osteoclast stimulating factor 1)
- SERPING1 (serpin family G member 1)
- PPP1R17 (protein phosphatase 1 regulatory subunit 17)
- PARD6A (par-6 family cell polarity regulator alpha)
- CYB5R3 (cytochrome b5 reductase 3)
- PLEKHJ1 (pleckstrin homology domain containing J1)
- NPDC1 (neural proliferation, differentiation and control 1)
- IRF9 (interferon regulatory factor 9)
- IFI6 (interferon alpha inducible protein 6)
- TNIP1 (TNFAIP3 interacting protein 1)
- CNN1 (calponin 1)
- ARMCX1 (armadillo repeat containing X-linked 1)
- SMIM5 (small integral membrane protein 5)
- CUEDC1 (CUE domain containing 1)
- TSPAN1 (tetraspanin 1)
- NAA40 (N-alpha-acetyltransferase 40, NatD catalytic subunit)
- RFC4 (replication factor C subunit 4)
- PARP12 (poly(ADP-ribose) polymerase family member 12)
- SHFL (shiftless antiviral inhibitor of ribosomal frameshifting)
- KRT23 (keratin 23)
- IFI27 (interferon alpha inducible protein 27)
- SLC37A1 (solute carrier family 37 member 1)
- CCNE1 (cyclin E1)
- POLD3 (DNA polymerase delta 3, accessory subunit)
- NBEAL2 (neurobeachin like 2)
- APOL1 (apolipoprotein L1)
- XRCC2 (X-ray repair cross complementing 2)
- MPC2 (mitochondrial pyruvate carrier 2)
- PLA2G4A (phospholipase A2 group IVA)
- PLSCR1 (phospholipid scramblase 1)
- CYB5R2 (cytochrome b5 reductase 2)
- WDR76 (WD repeat domain 76)
- ZNF136 (zinc finger protein 136)
- TP53BP2 (tumor protein p53 binding protein 2)
- HELLS (helicase, lymphoid specific)
- JOSD1 (Josephin domain containing 1)
- CES3 (carboxylesterase 3)
- ECM1 (extracellular matrix protein 1)
- CDIP1 (cell death inducing p53 target 1)
- PSME2 (proteasome activator subunit 2)

Decreased expression (112):
KIF20A, CDC20, CCNB2, PSRC1, DDIT4, PLK1, UBE2C, LBR, KIF14, TOP2A, BASP1, TEX10, HMMR, DLGAP5, HDAC2, MRPL12, ASCC3, HSPA8, G3BP1, DEPDC1, BAG3, DET1, CHMP4B, AURKA, CCNB1,
CENPA, THAP11, NCAPD2, H2BC12, AKR7A2, CDCA3, HSPA1A, LRIG3, NCK2, CCNA2, CDKN3, PPP2R5E, MRTFB, KDM3A, KIF4A, SMNDC1, PSMG1, CDC25C, KIAA0586, CDC25B, HDAC3, TSEN2, DHX29, ASPM, HEATR1,
EBNA1BP2, ADGRA3, CKAP2, PCCB, MRPL58, MYC, PTTG1, SEC23IP, PARK7, ENO1, PCDHB16, DLGAP3, NEK2, C1QBP, RHOT1, TAC4, TPX2, TSKU, KIF23, NETO2, RPS6KA3, CCR7, NCBP2, CTSL, CCT4,
TTK, TOMM70, GIN1, ABCC4, BIRC5, HSPD1, SLC35F2, GSPT1, ZBTB24, CLPX, ZNF146, CCNG1, NHP2, MRFAP1L1, RBL2, PBK, KPNA2, GNPDA1, YME1L1, RPL4, MEMO1, PRMT3, PYCR1, CALU, NUS1,
RRAGA, LAMC1, CENPE, YTHDF2, UFSP2, TSPYL1, RBMX, LOX, PDSS2, EIF3E, CIRBP, CENPF
